LAMC2
Homo sapiens, CM4AI KOLF21J CRISPRi Gene Perturbation Atlas, Harmonizome

Up-regulated genes (232):
HYAL1, PDRG1, TPPP3, RTN4RL1, ALS2, RHAG, TMEM132D, SHBG, TGM3, CST11, KCNRG, TMEM271, LOC122394732, BCL2L11, NXPE1, RAD9B, BTK, KCNK9, ITGA2B, CCDC39, TTLL9, SLC52A1, CLEC4C, HSPB7, CNTFR,
IL15RA, OIT3, UBAC2, SERPINB2, ERAP2, STKLD1, LRP2, ZNF609, TMEM233, ZNF704, POTEJ, TRIM55, ZDHHC9, C11orf91, ARHGAP40, NLRP14, CLEC4A, TCEA3, PIGL, ALDH3B1, TMEM260, EBLN2, GDF6, SSBP2, RAPGEF3,
GPR20, INPP5F, TM4SF20, C6, ARHGDIG, ABCC6, TRIM74, SLC35D4, SLC46A3, KIF12, PNLIPRP2, BHLHE40, ANKRD63, GRM7, RAB36, GPR83, OR51M1, TRPM1, VPS28, H1-6, HLF, RILPL2, PITRM1, OAZ3, LMX1B,
KCNJ1, LIX1, APOL5, AVPR1B, FAM90A1, ABCC9, CFAP61, DYDC1, CLOCK, APOBEC3H, NPAS4, GOT1L1, F9, SMIM36, S100G, CFAP45, EVPLL, OAF, ZAR1L, KANK1, ZNF436, PTH, ESR1, GABRB2, CNTNAP4,
PIERCE2, LRRC10B, SCIMP, MYH7, MYOZ2, GREP1, NCLN, OOSP1, TMEM275, FBXL7, APELA, POPDC2, CFAP299, HOPX, OCM, INSL6, GGT5, C2CD4B, PCGF5, ATAD3B, MAMDC4, RRAD, HENMT1, TMPRSS11F, DSG3,
PLCD4, KCNA2, SLC6A17, PKHD1L1, FAM181B, COXFA4L2, METTL17, PARP15, LIMS3, ST6GALNAC2, IQCC, MGP, NAA11, LHFPL7, SPATA31C2, NDST2, C1orf185, ZNF843, CFI, PIGZ, ENTHD1, GIP, NPM2, TBX15, HHEX,
NECAB1, WNT16, ACE2, KIF22, CHRM4, TBX3, GLRB, SCAMP2, CAPSL, CACNG1, POU4F1, CREBL2, LARS2, ASB9, CABS1, CST7, FCN3, EZR, TMC3, RNF130, SH2D4B, KNG1, EMX2, FNDC9, CATSPER1,
C1QTNF1, ASTL, OSGEP, ENO1, MYO1G, TPPP2, SLC6A4, THBD, NBAS, TEP1, COL6A5, MAPK3, OR52A5, NNAT, LPAR1, ABCC2, FAM43A, AARS2, TAFA3, LRTM3, NPIPA8, SHC4, SLC2A2, STAB1, ADAM7,
ABCA13, TTBK1, DEFB108B, SYCP1, BTBD16, TRAT1, TCF21, ERICH6, PAFAH1B1, HTR3E, ASCL2, ACAN, TAS2R5, AJM1, TXLNB, F2RL3, OR2AT4, PRKAB2, GUCY1A1, TMEM119, TAS1R1, PEX14, EDAR, SIGLEC1, TTC29,
SQOR, FSCN3, PCDHA6, ATOH7, TIGD3, BSND, MS4A13
